# CPC006 VCAP 6H-tl hras26 brd-k01877528-10.0

Organism: Homo sapiens
Source: Enrichr library LINCS L1000 Chem Pert
Set type: genes differentially expressed after treatment with a drug or compound
Resource: https://clue.io/

Up-regulated or higher (137):
AASS, ABL1, ABRAXAS2, ADH5, AGGF1, AK2, AKAP9, AMT, AMZ2, APBA1, APOE, APPBP2, ARF6, ARHGAP28, ARHGEF3, ARID5B, ARIH1, ARL6IP1, ART1, BATF, BDKRB2, BIRC5, BMP10, BSPRY, C11orf71,
C1orf35, C1orf54, C2orf42, C5, CA12, CA14, CACYBP, CALM3, CBFA2T2, CCDC59, CCL25, CDC25B, CDHR1, CDK10, CENPC, CEP104, CEP76, CFAP45, CFH, CHD8, CLDN15, CLDN7, COL10A1, COL1A1, COPZ2,
CPN2, CRISP1, CTF1, CYLD, CYP51A1, DBH, DCTN5, DERA, DGCR11, DIAPH1, DICER1, DLGAP1, DLGAP4, DMWD, DPM2, DPP3, DPY19L1, DSG2, DUS1L, DUSP5, ECEL1, ECH1, EGFR, EML3, EPOR,
EPPK1, EPS15, ERLIN1, EVL, FBXL6, FN1, FOXC2, GABRB3, GCFC2, GHR, GPR107, GRN, GTPBP1, HDGFL3, HEMK1, HIGD1B, HLA-C, HLF, HMOX2, HNF4G, HNRNPA0, HOMER2, HSP90B1, HSPH1, HYMAI,
IGHM, IKBKB, IKBKE, ITPR1, JPT2, KAT7, KCNK1, KHDRBS3, KIRREL1, KLHL21, LAP3, LOXL1, MBNL1, MELK, NAXD, NEMP1, NOTCH1, OR10H2, PCGF2, PGRMC1, PHGDH, POU5F1P4, PRCP, PRY, PTK2B,
RAD51C, REG1CP, RHO, SIRT3, SORBS3, SPAG7, SYK, TLCD3A, UTP14A, XBP1, ZC3H7B, ZNF586

Down-regulated or lower (88):
- TCF12 (transcription factor 12)
- APOE (apolipoprotein E)
- KIAA0509
- PPID (peptidylprolyl isomerase D)
- CALM1 (calmodulin 1)
- TAT (tyrosine aminotransferase)
- HUS1 (HUS1 checkpoint clamp component)
- DOCK6 (dedicator of cytokinesis 6)
- KAZN (kazrin, periplakin interacting protein)
- IFT74 (intraflagellar transport 74)
- HBB (hemoglobin subunit beta)
- AKT1 (AKT serine/threonine kinase 1)
- ABCC8 (ATP binding cassette subfamily C member 8)
- ALDOA (aldolase, fructose-bisphosphate A)
- TAF6 (TATA-box binding protein associated factor 6)
- NOS2 (nitric oxide synthase 2)
- GATA1 (GATA binding protein 1)
- FBP2 (fructose-bisphosphatase 2)
- MAGI1 (membrane associated guanylate kinase, WW and PDZ domain containing 1)
- NRXN2 (neurexin 2)
- CSTF1 (cleavage stimulation factor subunit 1)
- CLEC1B (C-type lectin domain family 1 member B)
- ANK2 (ankyrin 2)
- COX7C (cytochrome c oxidase subunit 7C)
- GABRP (gamma-aminobutyric acid type A receptor subunit pi)
- CD40 (CD40 molecule)
- CALU (calumenin)
- KRT85 (keratin 85)
- BMAL1 (basic helix-loop-helix ARNT like 1)
- KLK13 (kallikrein related peptidase 13)
- AAK1 (AP2 associated kinase 1)
- CBX8 (chromobox 8)
- CPA2 (carboxypeptidase A2)
- ADAMTS7 (ADAM metallopeptidase with thrombospondin type 1 motif 7)
- ASAP2 (ArfGAP with SH3 domain, ankyrin repeat and PH domain 2)
- NAV2 (neuron navigator 2)
- HFE (homeostatic iron regulator)
- CHN2 (chimerin 2)
- LILRB3 (leukocyte immunoglobulin like receptor B3)
- NOTCH2 (notch receptor 2)
- GUF1 (GTP binding elongation factor GUF1)
- PTPN13 (protein tyrosine phosphatase non-receptor type 13)
- YRDC (yrdC N6-threonylcarbamoyltransferase domain containing)
- BAD (BCL2 associated agonist of cell death)
- TRIO (trio Rho guanine nucleotide exchange factor)
- KCNK5 (potassium two pore domain channel subfamily K member 5)
- KAZALD1 (Kazal type serine peptidase inhibitor domain 1)
- GTF2E2 (general transcription factor IIE subunit 2)
- LPGAT1 (lysophosphatidylglycerol acyltransferase 1)
- BCL7A (BAF chromatin remodeling complex subunit BCL7A)
- ARHGAP25 (Rho GTPase activating protein 25)
- COPB2 (coat protein complex I subunit beta 2)
- ARHGAP26 (Rho GTPase activating protein 26)
- AKAP13 (A-kinase anchoring protein 13)
- PDE4DIP (phosphodiesterase 4D interacting protein)
- IL16 (interleukin 16)
- ACSBG1 (acyl-CoA synthetase bubblegum family member 1)
- ASF1A (anti-silencing function 1A histone chaperone)
- ATXN2L (ataxin 2 like)
- H2BC8 (H2B clustered histone 8)
- BAHCC1 (BAH domain and coiled-coil containing 1)
- KIAA0319L (KIAA0319 like)
- PKIG (cAMP-dependent protein kinase inhibitor gamma)
- CNOT7 (CCR4-NOT transcription complex subunit 7)
- ART3 (ADP-ribosyltransferase 3 (inactive))
- SYNRG (synergin gamma)
- IPO7 (importin 7)
- BEX4 (brain expressed X-linked 4)
- PLEKHH3 (pleckstrin homology, MyTH4 and FERM domain containing H3)
- CALHM2 (calcium homeostasis modulator family member 2)
- PPP1R13L (protein phosphatase 1 regulatory subunit 13 like)
- ASAP3 (ArfGAP with SH3 domain, ankyrin repeat and PH domain 3)
- DAPK3 (death associated protein kinase 3)
- WASHC3 (WASH complex subunit 3)
- NPAS2 (neuronal PAS domain protein 2)
- HUNK (hormonally up-regulated Neu-associated kinase)
- ID4 (inhibitor of DNA binding 4)
- MFNG (MFNG O-fucosylpeptide 3-beta-N-acetylglucosaminyltransferase)
- AGPAT1 (1-acylglycerol-3-phosphate O-acyltransferase 1)
- ANKRD26 (ankyrin repeat domain 26)
- ITIH4 (inter-alpha-trypsin inhibitor heavy chain 4)
- SLF2 (SMC5/6 complex localization factor 2)
- SMNDC1 (survival motor neuron domain containing 1)
- ACOX1 (acyl-CoA oxidase 1)
- EIF4B (eukaryotic translation initiation factor 4B)
- IRF5 (interferon regulatory factor 5)
- DTX2 (deltex E3 ubiquitin ligase 2)
- PPP1R14B (protein phosphatase 1 regulatory inhibitor subunit 14B)
